Organism: Homo sapiens
Source: Harmonizome dataset CM4AI KOLF21J CRISPRi Gene Perturbation Atlas
Set type: gene perturbation
Association: gene-gene perturbation associations by differential expression of gene A following perturbation of gene B
Measurement: gene expression by RNA-seq

Increased expression (217):
ZNF843, UPB1, DOK7, PRB3, TMEM176B, ADAM2, ASB12, TACR2, COL17A1, PAX5, CXCL13, MEP1B, FER1L6, ITGBL1, MCHR1, FOSB, TMPRSS11A, CD6, TM4SF4, KRT24, CD274, NPPB, TNNI1, ZNF662, MAP3K7CL,
OR5B12, PI16, CX3CL1, CABP4, CYP2E1, APLN, PAX7, UBE2U, GNAT3, GNAT1, TDRD9, LCN15, PPIAL4G, C8orf74, JKAMP, URB1, TRAT1, SLC39A5, OLIG3, SULT1A4, MUSK, ADH1A, MFAP5, GPR21, MYOM3,
SPINT3, SP7, LBX2, HLF, ADGRG3, KRT86, IFIT1B, FCMR, TSPAN8, IL16, TMEM119, SPATA31F1, PNLIPRP1, PNLIPRP3, LOC124906010, SPAAR, POU2AF2, STPG3, CFAP97D1, CLXN, PLAAT2, CD300LF, TIMD4, XAGE2, REG4,
SLFN14, BPIFA2, FPR3, COL19A1, NTRK1, TSSK4, XPNPEP2, PTP4A1, ULBP1, EXOC3L4, PIWIL3, CFAP45, SLC9A3, PDE1B, MYH15, TFEC, CYP3A4, RBM33-DT, HHLA2, PCDHGB4, P2RX1, VCAM1, CLCA2, SAMD7, CLCNKB,
KCNV1, LY96, TMPRSS15, PPP1R3A, GRAPL, NKPD1, RAB7B, ACKR2, SLITRK6, PLSCR5, CYSLTR1, AKR1B10, MYF6, TAS2R50, KRT17, CHRFAM7A, SLC6A17, PRSS55, DMTN, MAB21L2, PCDHGA3, CARNS1, SIGLEC16, GSTA2, NEUROD1,
RGS4, NWD2, ABCA6, MB, ABCA4, RTP3, C2orf78, IL18RAP, ZAP70, CPLX1, GOLGA8K, CHST5, PRDM16, TXNDC8, MGP, IRX1, LGALS14, TECTB, NT5C1B, ARHGAP40, RBBP8NL, LHX5, HMGCLL1, CCDC177, SYTL4,
POTEJ, SP3, SEPTIN6, ALPK3, RAB5C, TSPAN13, KCMF1, SDCBP2, LHFPL2, CAND1, PINK1, PSMB7, PSPH, PPP2R1A, WNT16, COTL1, SWI5, ROGDI, COQ6, PRPF31, CBFA2T3, DERA, TMEM223, GREB1L, CCNC,
GNAT2, TM4SF20, KCNK15, IGSF23, MMRN1, TENT5D, MMP28, DDTL, DHH, RPS15A, NOTUM, LMOD2, SYPL1, KPNA3, DNAJA4, CENPA, SPARCL1, H2BC7, HTR1B, BDH1, G6PC3, RIC8B, PLEKHG2, ZNF431, EMC6,
ITPR3, ASRGL1, RPLP1, PCSK1N, RCN1, YWHAG, DCTPP1, NBPF15, NOP10, NLRP7, CNGA4, POLG2, SLC20A2, SLC27A6, ASPM, CYP27A1, HMGA1

Decreased expression (101):
- TMIGD3 (transmembrane and immunoglobulin domain containing 3)
- CFAP47 (cilia and flagella associated protein 47)
- PFKFB1 (6-phosphofructo-2-kinase/fructose-2,6-biphosphatase 1)
- LMOD1 (leiomodin 1)
- ARHGAP30 (Rho GTPase activating protein 30)
- TEX46 (testis expressed 46)
- SEPTIN12 (septin 12)
- SYT15 (synaptotagmin 15)
- AMIGO1 (adhesion molecule with Ig like domain 1)
- FCN3 (ficolin 3)
- VILL (villin like)
- TMEM132D (transmembrane protein 132D)
- PLVAP (plasmalemma vesicle associated protein)
- C10orf67 (chromosome 10 open reading frame 67)
- GP1BB (glycoprotein Ib platelet subunit beta)
- OR14A16 (olfactory receptor family 14 subfamily A member 16)
- PCDHGB5 (protocadherin gamma subfamily B, 5)
- GRAP (GRB2 related adaptor protein)
- MISP3 (MISP family member 3)
- OSGIN1 (oxidative stress induced growth inhibitor 1)
- NGFR (nerve growth factor receptor)
- PRDM1 (PR/SET domain 1)
- ASCL2 (achaete-scute family bHLH transcription factor 2)
- SPEF1 (sperm flagellar and cilia associated 1)
- PCDHA11 (protocadherin alpha 11)
- TEX12 (testis expressed 12)
- OR2A42 (olfactory receptor family 2 subfamily A member 42)
- CBX4 (chromobox 4)
- CSTF1 (cleavage stimulation factor subunit 1)
- VPS41 (VPS41 subunit of HOPS complex)
- RAB3A (RAB3A, member RAS oncogene family)
- NFYA (nuclear transcription factor Y subunit alpha)
- SLC17A7 (solute carrier family 17 member 7)
- SYMPK (symplekin scaffold protein)
- FES (FES proto-oncogene, tyrosine kinase)
- ASIC1 (acid sensing ion channel subunit 1)
- GALT (galactose-1-phosphate uridylyltransferase)
- ATP6V0A4 (ATPase H+ transporting V0 subunit a4)
- ATP7A (ATPase copper transporting alpha)
- CCKBR (cholecystokinin B receptor)
- PCBP1 (poly(rC) binding protein 1)
- TMTC1 (transmembrane O-mannosyltransferase targeting cadherins 1)
- ATG9A (autophagy related 9A)
- SMCO2 (single-pass membrane protein with coiled-coil domains 2)
- KCNQ1 (potassium voltage-gated channel subfamily Q member 1)
- USP13 (ubiquitin specific peptidase 13)
- LRRC1 (leucine rich repeat containing 1)
- LRRC7 (leucine rich repeat containing 7)
- POMGNT2 (protein O-linked mannose N-acetylglucosaminyltransferase 2 (beta 1,4-))
- ZNF112 (zinc finger protein 112)
- PYY (peptide YY)
- PRR13 (proline rich 13)
- TOX (thymocyte selection associated high mobility group box)
- HSF2 (heat shock transcription factor 2)
- SEMA6C (semaphorin 6C)
- PLEKHB1 (pleckstrin homology domain containing B1)
- LPL (lipoprotein lipase)
- DDX43 (DEAD-box helicase 43)
- DNAAF4 (dynein axonemal assembly factor 4)
- LRIG2 (leucine rich repeats and immunoglobulin like domains 2)
- TSC22D2 (TSC22 domain family member 2)
- FAM194C (family with sequence similarity 194 member C)
- PIM3 (Pim-3 proto-oncogene, serine/threonine kinase)
- LYRM7 (LYR motif containing 7)
- BICDL1 (BICD family like cargo adaptor 1)
- PRDM14 (PR/SET domain 14)
- CDK5RAP2 (CDK5 regulatory subunit associated protein 2)
- LDLR (low density lipoprotein receptor)
- MIER2 (MIER family member 2)
- MTBP (MDM2 binding protein)
- IQGAP3 (IQ motif containing GTPase activating protein 3)
- TBL1XR1 (TBL1X/Y related 1)
- SAMSN1 (SAM domain, SH3 domain and nuclear localization signals 1)
- ZBTB24 (zinc finger and BTB domain containing 24)
- FDXACB1 (ferredoxin-fold anticodon binding domain containing 1)
- OSMR (oncostatin M receptor)
- CD300A (CD300a molecule)
- ELF3 (E74 like ETS transcription factor 3)
- STXBP2 (syntaxin binding protein 2)
- CHN2 (chimerin 2)
- VANGL2 (VANGL planar cell polarity protein 2)
- CORO1C (coronin 1C)
- DDX19B (DEAD-box helicase 19B)
- NDUFB9 (NADH:ubiquinone oxidoreductase subunit B9)
- GNL3L (G protein nucleolar 3 like)
- NTSR1 (neurotensin receptor 1)
- GYPC (glycophorin C (Gerbich blood group))
- FAT2 (FAT atypical cadherin 2)
- SUFU (SUFU negative regulator of hedgehog signaling)
- SLITRK3 (SLIT and NTRK like family member 3)
- M6PR (mannose-6-phosphate receptor, cation dependent)
- TMEM80 (transmembrane protein 80)
- STIP1 (stress induced phosphoprotein 1)
- UST (uronyl 2-sulfotransferase)
- KAT6B (lysine acetyltransferase 6B)
- TMEM158 (transmembrane protein 158)
- NFATC2 (nuclear factor of activated T cells 2)
- TMEM255B (transmembrane protein 255B)
- CD302 (CD302 molecule)
- GPR162 (G protein-coupled receptor 162)
- PRKCB (protein kinase C beta)

Set: MSX1
msh homeobox 1. This gene encodes a member of the muscle segment homeobox gene family. The encoded protein functions as a transcriptional repressor during embryogenesis through interactions with components of the core transcription complex and other homeoproteins. It may also have roles in limb-pattern formation, craniofacial development, particularly odontogenesis, and tumor growth inhibition. Mutations in this gene, which was once known as homeobox 7, have been associated with nonsyndromic cleft lip with or without cleft palate 5, Witkop syndrome, Wolf-Hirschom syndrome, and autosomoal dominant hypodontia. [provided by RefSeq, Jul 2008] (NCBI Entrez Gene Database, 4487)
